# CPC016 NEU 24H-bromhexine hydrochloride-10.0

Organism: Homo sapiens
Source: Enrichr library LINCS L1000 Chem Pert
Set type: genes differentially expressed after treatment with a drug or compound
Resource: https://clue.io/

Up-regulated or higher (34):
RENBP RBM15B FOXO3 RFX1 ZNF10 CCDC15 MEIS3P1 PSD4 KIF22 CTF1 MAN2B1 SRC JPT2 LOC100170939 NBR1 HNRNPA3 PPP1R7 ATP2B1 MTCL1 ITGA6 NCR3 BCAN ZNF862 SEC63 ADAMTS8
ZNF839 MT1G MAP2K2 SNCA MTMR7 ZNF93 ITGBL1 HUS1 POLR1HASP

Down-regulated or lower (45):
ACAA2, ADM, AGPAT3, ANKRD10, APMAP, APOC4, APOE, ASGR2, ATG12, ATG4A, ATP2A3, ATP6V1C1, BBS7, BLK, BRCA2, CALY, CD164, CDC14B, CELSR3, CETN3, CLDN18, CPNE6, CPSF7, DBP, DDX10,
DHRS2, DPT, ENPP1, EPHX2, EPS8, ESRRA, FAM120A, FAM149B1, FZD9, HLA-DRA, HMBS, LILRA6, NPBWR2, PRKACA, PSMC6, SENP6, SKIC2, STAMBP, TMEM230, VAMP1
